Gene list: CPC006 WSUDLCL2 6H-azd8055-10.0
Species: Homo sapiens
Database: Enrichr library LINCS L1000 Chem Pert
Set type: genes differentially expressed after treatment with a drug or compound
Resource: https://clue.io/

Up-regulated or higher (69):
- ABCF2 (ATP binding cassette subfamily F member 2)
- ADCY2 (adenylate cyclase 2)
- ADIPOR2 (adiponectin receptor 2)
- AGER (advanced glycosylation end-product specific receptor)
- AK2 (adenylate kinase 2)
- ALDH18A1 (aldehyde dehydrogenase 18 family member A1)
- ALDH4A1 (aldehyde dehydrogenase 4 family member A1)
- ANAPC5 (anaphase promoting complex subunit 5)
- ANGPT2 (angiopoietin 2)
- APBB2 (amyloid beta precursor protein binding family B member 2)
- APOBEC3A (apolipoprotein B mRNA editing enzyme catalytic subunit 3A)
- ARHGAP25 (Rho GTPase activating protein 25)
- ARHGAP6 (Rho GTPase activating protein 6)
- ARRB2 (arrestin beta 2)
- ATP2B3 (ATPase plasma membrane Ca2+ transporting 3)
- ATP6V0A2 (ATPase H+ transporting V0 subunit a2)
- BAX (BCL2 associated X, apoptosis regulator)
- BCAR3 (BCAR3 adaptor protein, NSP family member)
- CAPRIN1 (cell cycle associated protein 1)
- CASKIN2 (CASK interacting protein 2)
- CAST (calpastatin)
- CBLL1 (Cbl proto-oncogene like 1)
- CCNA2 (cyclin A2)
- CCNC (cyclin C)
- CCND2 (cyclin D2)
- CEP104 (centrosomal protein 104)
- CEP57 (centrosomal protein 57)
- CHAC1 (ChaC glutathione specific gamma-glutamylcyclotransferase 1)
- CHML (CHM like Rab escort protein)
- CLEC4A (C-type lectin domain family 4 member A)
- CLN5 (CLN5 lysosomal BMP synthase)
- COMMD4 (COMM domain containing 4)
- CUL9 (cullin 9)
- DDB1 (damage specific DNA binding protein 1)
- DDR2 (discoidin domain receptor tyrosine kinase 2)
- DNMT1 (DNA methyltransferase 1)
- DYRK2 (dual specificity tyrosine phosphorylation regulated kinase 2)
- EI24 (EI24 autophagy associated transmembrane protein)
- ELOC (elongin C)
- EPHX2 (epoxide hydrolase 2)
- FLJ11292
- FOXF1 (forkhead box F1)
- FTSJ1 (FtsJ RNA 2'-O-methyltransferase 1)
- FUBP1 (far upstream element binding protein 1)
- GORASP2 (golgi reassembly stacking protein 2)
- H3C3 (H3 clustered histone 3)
- HERPUD1 (homocysteine inducible ER protein with ubiquitin like domain 1)
- HOOK2 (hook microtubule tethering protein 2)
- HOXA2 (homeobox A2)
- IER3 (immediate early response 3)
- IFNAR1 (interferon alpha and beta receptor subunit 1)
- INPP5D (inositol polyphosphate-5-phosphatase D)
- INTS1 (integrator complex subunit 1)
- KAZN (kazrin, periplakin interacting protein)
- LOC220594
- LRPAP1 (LDL receptor related protein associated protein 1)
- LZTS1 (leucine zipper tumor suppressor 1)
- MAPRE3 (microtubule associated protein RP/EB family member 3)
- OSM (oncostatin M)
- OTOF (otoferlin)
- PDCL (phosducin like)
- PPP1R14B (protein phosphatase 1 regulatory inhibitor subunit 14B)
- RELB (RELB proto-oncogene, NF-kB subunit)
- RRAGA (Ras related GTP binding A)
- TGFB2 (transforming growth factor beta 2)
- TNFAIP8 (TNF alpha induced protein 8)
- VEGFD (vascular endothelial growth factor D)
- ZNF512B (zinc finger protein 512B)
- ZNF839 (zinc finger protein 839)

Down-regulated or lower (107):
- ASMT (acetylserotonin O-methyltransferase)
- ZNHIT3 (zinc finger HIT-type containing 3)
- DNASE2 (deoxyribonuclease 2, lysosomal)
- ZNHIT6 (zinc finger HIT-type containing 6)
- FN1 (fibronectin 1)
- CLDN15 (claudin 15)
- PDIA6 (protein disulfide isomerase family A member 6)
- AKR1C1 (aldo-keto reductase family 1 member C1)
- CEP85 (centrosomal protein 85)
- DYNLL1 (dynein light chain LC8-type 1)
- DSG2 (desmoglein 2)
- APRT (adenine phosphoribosyltransferase)
- ITPR3 (inositol 1,4,5-trisphosphate receptor type 3)
- CFLAR (CASP8 and FADD like apoptosis regulator)
- PIK3R3 (phosphoinositide-3-kinase regulatory subunit 3)
- NTRK2 (neurotrophic receptor tyrosine kinase 2)
- CORIN (corin, serine peptidase)
- ARHGAP35 (Rho GTPase activating protein 35)
- HSPH1 (heat shock protein family H (Hsp110) member 1)
- TCF12 (transcription factor 12)
- LPGAT1 (lysophosphatidylglycerol acyltransferase 1)
- ZNF79 (zinc finger protein 79)
- APOOL (apolipoprotein O like)
- CCHCR1 (coiled-coil alpha-helical rod protein 1)
- ZSCAN18 (zinc finger and SCAN domain containing 18)
- DDX3X (DEAD-box helicase 3 X-linked)
- KERA (keratocan)
- GOSR2 (golgi SNAP receptor complex member 2)
- GRN (granulin precursor)
- CHAT (choline O-acetyltransferase)
- CDC42SE1 (CDC42 small effector 1)
- ARID4B (AT-rich interaction domain 4B)
- ARHGAP22 (Rho GTPase activating protein 22)
- BSPRY (B-box and SPRY domain containing)
- MELK (maternal embryonic leucine zipper kinase)
- DDX18 (DEAD-box helicase 18)
- DTNB (dystrobrevin beta)
- NRF1 (nuclear respiratory factor 1)
- SDHB (succinate dehydrogenase complex iron sulfur subunit B)
- ZNF787 (zinc finger protein 787)
- IER3IP1 (immediate early response 3 interacting protein 1)
- HS3ST1 (heparan sulfate-glucosamine 3-sulfotransferase 1)
- CREB3L1 (cAMP responsive element binding protein 3 like 1)
- DKC1 (dyskerin pseudouridine synthase 1)
- RAB11FIP2 (RAB11 family interacting protein 2)
- ARIH1 (ariadne RBR E3 ubiquitin protein ligase 1)
- TJP1 (tight junction protein 1)
- ZNHIT2 (zinc finger HIT-type containing 2)
- CDC40 (cell division cycle 40)
- GLP2R (glucagon like peptide 2 receptor)
- GART (phosphoribosylglycinamide formyltransferase, phosphoribosylglycinamide synthetase, phosphoribosylaminoimidazole synthetase)
- AJAP1 (adherens junctions associated protein 1)
- ATP2A3 (ATPase sarcoplasmic/endoplasmic reticulum Ca2+ transporting 3)
- MAP4K5 (mitogen-activated protein kinase kinase kinase kinase 5)
- DNAH9 (dynein axonemal heavy chain 9)
- EGR1 (early growth response 1)
- HADHB (hydroxyacyl-CoA dehydrogenase trifunctional multienzyme complex subunit beta)
- COX7C (cytochrome c oxidase subunit 7C)
- ANKRA2 (ankyrin repeat family A member 2)
- EPAS1 (endothelial PAS domain protein 1)
- ZNF586 (zinc finger protein 586)
- BRCA2 (BRCA2 DNA repair associated)
- CHEK1 (checkpoint kinase 1)
- RNMT (RNA guanine-7 methyltransferase)
- BMP3 (bone morphogenetic protein 3)
- ZWILCH (zwilch kinetochore protein)
- FRMPD4 (FERM and PDZ domain containing 4)
- CPA2 (carboxypeptidase A2)
- IGFBP1 (insulin like growth factor binding protein 1)
- DOC2B (double C2 domain beta)
- CCDC91 (coiled-coil domain containing 91)
- DMWD (DM1 locus, WD repeat containing)
- ABHD6 (abhydrolase domain containing 6, acylglycerol lipase)
- ESR1 (estrogen receptor 1)
- CSGALNACT2 (chondroitin sulfate N-acetylgalactosaminyltransferase 2)
- IGHM (immunoglobulin heavy constant mu)
- CHMP6 (charged multivesicular body protein 6)
- LHX2 (LIM homeobox 2)
- CPNE6 (copine 6)
- C6orf62 (chromosome 6 open reading frame 62)
- APBA1 (amyloid beta precursor protein binding family A member 1)
- EFCAB11 (EF-hand calcium binding domain 11)
- CACYBP (calcyclin binding protein)
- DNAI2 (dynein axonemal intermediate chain 2)
- MMP1 (matrix metallopeptidase 1)
- EPOR (erythropoietin receptor)
- FGFR2 (fibroblast growth factor receptor 2)
- CLSTN1 (calsyntenin 1)
- CORO1A (coronin 1A)
- ZSCAN2 (zinc finger and SCAN domain containing 2)
- ZNF783 (zinc finger protein 783)
- FAM149B1 (family with sequence similarity 149 member B1)
- BMP10 (bone morphogenetic protein 10)
- ZXDC (ZXD family zinc finger C)
- SLC14A2 (solute carrier family 14 member 2)
- EED (embryonic ectoderm development)
- CROCC (ciliary rootlet coiled-coil, rootletin)
- ARHGAP19 (Rho GTPase activating protein 19)
- ZXDB (zinc finger X-linked duplicated B)
- CYP51A1 (cytochrome P450 family 51 subfamily A member 1)
- ETS2 (ETS proto-oncogene 2, transcription factor)
- C1orf35 (chromosome 1 open reading frame 35)
- DICER1 (dicer 1, ribonuclease III)
- IGFBP2 (insulin like growth factor binding protein 2)
- HEMK1 (HemK methyltransferase 1, mitochondrial release factors N(5)-glutamine)
- PAX8 (paired box 8)
- PIK3C3 (phosphatidylinositol 3-kinase catalytic subunit type 3)
